# proguanil-5506

Organism: Homo sapiens
Source: Harmonizome dataset CMAP Signatures of Differentially Expressed Genes for Small Molecules
Set type: small molecule perturbation
Association: gene-small molecule associations by differential expression of gene following small molecule perturbation
Measurement: gene expression by microarray

Increased expression (99):
ADAM8, ADAMTS13, ADPRM, ALOX12P2, ANKLE2, AOX1, AP1S1, APBA2, APOE, ARAP1, ARFGEF2, ARHGAP44, ATG13, ATRN, CAPG, CCL8, CCRL2, CD101, CDC42BPA, CDH6, CDK3, CPEB3, CRTC1, CYP4B1, DIO2,
ELN, ELOVL2, EVPL, GMPR, GPR21, H1-4, HLA-J, IFNA17, IKZF3, ITIH2, JHY, KRIT1, KRT17, LAMB3, LAT2, LIME1, LONP2, LRRN3, MACF1, MAPK13, MBD2, MED25, MEF2D, MX2, NDST1,
NEDD9, NF1, PEG10, PIGC, PLA2G2A, PLEKHO2, PMEL, POU5F1B, PPP1R12B, PTGER3, PTPN14, PVT1, QSER1, RIMS2, RPS6KA2, RPS9, RYR1, SCG2, SERPINE1, SGK2, SIRT4, SLA, SLC12A4, SLC16A3, SLC25A30,
SLC26A6, SLC35D1, SLC35G2, SPINK5, SREBF2, STRN3, STX7, SYCP1, TBC1D22A, TLE1, TRPV6, TSC22D2, TTLL3, ULBP1, ULBP2, WIZ, XRCC4, ZBTB7A, ZCCHC14, ZFTRAF1, ZNF197, ZNF304, ZNF639, ZNF778

Decreased expression (99):
AP4M1, HOXD11, JUNB, GTF2A1, SMIM14, RIBC2, XPNPEP3, OTUD3, SLC2A8, ELSPBP1, EYA2, KATNBL1, ZNF573, CD83, F3, ZNF205, GIT1, ARHGEF16, ZMYM3, RANGRF, LMO2, MKS1, MAP3K14, RGS19, TNFSF9,
SLCO4A1, FAM110B, RNH1, NLRX1, CHST8, KDM5C, GLB1L2, KAT2A, TMUB2, EMD, LAMB2, VWA1, LRFN3, MRNIP, TRPC4AP, ZC3H12A, F2R, H2AC14, SIK1, PTDSS2, NFE2L3, H1-3, CAMTA2, SH2B3, MAP9,
PES1, TRAF2, EFNA3, IGFLR1, RASA2, NOCT, TUBA3C, ZSCAN5A, CDC45, AXIN1, COMMD10, IKZF5, ITGA5, FBXO22, DNAL4, VPS39, UBIAD1, SCMH1, CHPF, IRF6, XRCC2, ARMC6, MAMLD1, BRAF, MBNL3,
IRAK4, MAN2C1, LRRC20, TEDC2, SPACA9, ONECUT2, CCDC85C, ZNF16, ARHGAP5, PLCXD1, TMEM242, AP1B1, NKAIN1, IFNAR1, NES, AEN, TPRA1, CHKB, GSTCD, ZBED1, KRI1, PISD, FHOD1, HPSE
